# CPC017 A549 6H-diclofenac sodium-10.0

Organism: Homo sapiens
Source: Enrichr library LINCS L1000 Chem Pert
Set type: genes differentially expressed after treatment with a drug or compound
Resource: https://clue.io/

Up-regulated or higher (103):
- CLU (clusterin)
- CCDC86 (coiled-coil domain containing 86)
- DCAF11 (DDB1 and CUL4 associated factor 11)
- YRDC (yrdC N6-threonylcarbamoyltransferase domain containing)
- WSB2 (WD repeat and SOCS box containing 2)
- PPP1CA (protein phosphatase 1 catalytic subunit alpha)
- ICAM2 (intercellular adhesion molecule 2)
- ZNHIT3 (zinc finger HIT-type containing 3)
- RTN3 (reticulon 3)
- TANC2 (tetratricopeptide repeat, ankyrin repeat and coiled-coil containing 2)
- NRG1 (neuregulin 1)
- UBR7 (ubiquitin protein ligase E3 component n-recognin 7)
- PEBP1 (phosphatidylethanolamine binding protein 1)
- ITGA7 (integrin subunit alpha 7)
- PPIC (peptidylprolyl isomerase C)
- PDK3 (pyruvate dehydrogenase kinase 3)
- COPS7B (COP9 signalosome subunit 7B)
- OAT (ornithine aminotransferase)
- WNT7A (Wnt family member 7A)
- BCAR3 (BCAR3 adaptor protein, NSP family member)
- SFRP1 (secreted frizzled related protein 1)
- POU4F2 (POU class 4 homeobox 2)
- ZNF79 (zinc finger protein 79)
- HUNK (hormonally up-regulated Neu-associated kinase)
- IL16 (interleukin 16)
- HTR5A (5-hydroxytryptamine receptor 5A)
- ITGA2B (integrin subunit alpha 2b)
- KLHL20 (kelch like family member 20)
- HMGA2 (high mobility group AT-hook 2)
- PPFIBP2 (PPFIB scaffold protein 2)
- IFT81 (intraflagellar transport 81)
- NPAS2 (neuronal PAS domain protein 2)
- HUS1 (HUS1 checkpoint clamp component)
- SULT1E1 (sulfotransferase family 1E member 1)
- APEX1 (apurinic/apyrimidinic endodeoxyribonuclease 1)
- PTMA (prothymosin alpha)
- MTMR7 (myotubularin related protein 7)
- NCR3 (natural cytotoxicity triggering receptor 3)
- MEIS3P1 (Meis homeobox 3 pseudogene 1)
- CCNE2 (cyclin E2)
- PREPL (prolyl endopeptidase like)
- MAP2K2 (mitogen-activated protein kinase kinase 2)
- MTCL1 (microtubule crosslinking factor 1)
- ARID4B (AT-rich interaction domain 4B)
- DNMT1 (DNA methyltransferase 1)
- PPIA (peptidylprolyl isomerase A)
- PPP6R1 (protein phosphatase 6 regulatory subunit 1)
- PRPF18 (pre-mRNA processing factor 18)
- GABPB1 (GA binding protein transcription factor subunit beta 1)
- NCR1 (natural cytotoxicity triggering receptor 1)
- POLR2I (RNA polymerase II subunit I)
- P2RY2 (purinergic receptor P2Y2)
- IDH3B (isocitrate dehydrogenase (NAD(+)) 3 non-catalytic subunit beta)
- PLXNB2 (plexin B2)
- DLD (dihydrolipoamide dehydrogenase)
- LOX (lysyl oxidase)
- AKAP13 (A-kinase anchoring protein 13)
- NR4A2 (nuclear receptor subfamily 4 group A member 2)
- CDC14A (cell division cycle 14A)
- ZNHIT2 (zinc finger HIT-type containing 2)
- ATP2B1 (ATPase plasma membrane Ca2+ transporting 1)
- HACL2 (2-hydroxyacyl-CoA lyase 2)
- PRPF4 (pre-mRNA splicing tri-snRNP complex factor PRPF4)
- RASGRP2 (RAS guanyl releasing protein 2)
- FAM234B (family with sequence similarity 234 member B)
- ZNHIT6 (zinc finger HIT-type containing 6)
- ID4 (inhibitor of DNA binding 4)
- IGFALS (insulin like growth factor binding protein acid labile subunit)
- CUL9 (cullin 9)
- ALG12 (ALG12 alpha-1,6-mannosyltransferase)
- WSB1 (WD repeat and SOCS box containing 1)
- PSG3 (pregnancy specific beta-1-glycoprotein 3)
- INTS9 (integrator complex subunit 9)
- ATP1B1 (ATPase Na+/K+ transporting subunit beta 1)
- MIA2 (MIA SH3 domain ER export factor 2)
- NRXN2 (neurexin 2)
- KNG1 (kininogen 1)
- NBR1 (NBR1 autophagy cargo receptor)
- HAVCR1 (hepatitis A virus cellular receptor 1)
- HMOX1 (heme oxygenase 1)
- ID3 (inhibitor of DNA binding 3)
- NAV2 (neuron navigator 2)
- ZNF783 (zinc finger protein 783)
- ZXDC (ZXD family zinc finger C)
- ZNF787 (zinc finger protein 787)
- MT1G (metallothionein 1G)
- DTNA (dystrobrevin alpha)
- ABHD6 (abhydrolase domain containing 6, acylglycerol lipase)
- ITGB1BP1 (integrin subunit beta 1 binding protein 1)
- PRPSAP2 (phosphoribosyl pyrophosphate synthetase associated protein 2)
- GAPVD1 (GTPase activating protein and VPS9 domains 1)
- ITPR1 (inositol 1,4,5-trisphosphate receptor type 1)
- DUSP6 (dual specificity phosphatase 6)
- TCF12 (transcription factor 12)
- CCP110 (centriolar coiled-coil protein 110)
- IL22RA1 (interleukin 22 receptor subunit alpha 1)
- SOS2 (SOS Ras/Rho guanine nucleotide exchange factor 2)
- TCP10L3 (t-complex 10 like 3 (pseudogene))
- LMO4 (LIM domain only 4)
- P2RY14 (purinergic receptor P2Y14)
- TBC1D1 (TBC1 domain family member 1)
- LOC145678
- TAF5 (TATA-box binding protein associated factor 5)

Down-regulated or lower (43):
ACTC1, ADCY2, ADH7, AKR1C1, ALDH6A1, AOAH, APOC4, ASGR2, ASPH, B3GALT1, BCAT2, BIN1, BNC2, CACNG4, CASP10, CCDC92, CCL19, CCL5, CD40, CD8B, CDH2, CEP135, CHKA, CREM, CRIM1,
CTNND1, DENR, DLGAP4, EHMT1, EIF2S2, ESRRA, FPGS, GATA3, GTF2E2, GTF2H4, HLF, HLTF, KCTD5, NTRK2, PPAT, RAB27A, RAE1, SLC25A16
